Gene list: Macrophage Negatively-Charged Membrane Phospholipids GSE115489 1
Species: Mus musculus
Database: Enrichr library RNAseq Automatic GEO Signatures Mouse
Study: GSE115489
Set type: genes differentially expressed between conditions of a GEO RNA-seq study

Up-regulated or higher (250):
2410002F23Rik Abtb2 Acp2 Actn1 Actr3-ps Adora2b Aebp2 Ak4 Areg Arf2 Arhgap23 Arid5a Atf3 Azin1 B3gnt7 B4galt3 Bag3 Batf Baz1a Bcar3 Bcl2l11 Bcl3 Bcl6 Bcor C5ar1
Camkk2 Casp4 Ccnd2 Ccnl1 Ccrl2 Cd274 Cd38 Cd44 Cd83 Cdc42ep2 Cebpd Clec2d Clec4e Crtc2 Csf1 Csf3 Csrnp1 Cxcl1 Cxcl2 Ddn Dhrs13 Dnaja1 Dram1 Dusp16 Dusp5
E2f2 Ehd1 Eif1a Ets2 Etv3 Fas Fcrl5 Fpr2 Gadd45a Gadd45b Gadd45g Gbp5 Gem Gm15459 Gm15542 Gm8355 Gm8935 Gpr84 Gramd1a H2-Q10 H2-Q5 Hcar2 Hck Hivep1 Hk2
Hmgn2-ps Hsp90aa1 Hspa1a Hspa1b Hspa8 Icam1 Icosl Ier3 Ier5 Ifitm5 Ifngr2 Igsf6 Ikbke Il10 Il2ra Il4ra Il6 Irak2 Irak3 Irf1 Irf2bpl Irgm2 Irs2 Itga5 Jdp2
Jmjd6 Jun Junb Kcnj2 Lacc1 Layn Lmna Lrrc25 Map3k8 Mapk6 Marcks Marcksl1 Mfsd2a Midn Mob3c Mreg Mrps6 Mt1 Mt2 Muc1 Mybpc3 Myd88 Myo10 N4bp1 Nab1
Nfe2l2 Nfil3 Nfkb2 Nfkbia Nfkbid Nfkbie Nfkbiz Nod2 Myc Nr4a1 Nupr1 Opa3 Id3 Orm2 Orm3 P2ry1 P2ry2 Paf1 Pcbp1 Pde4b Peli3 Pfkfb3 Phlda1 Phldb1 Pik3r5
Pik3r6 Pim1 Pim2 Pim3 Plagl2 Plekhg2 Plekho2 Plk2 Plscr1 Pou2f2 Ppp1r15a Pprc1 Prdm1 Prkab2 Psd Pstpip2 Ptafr Ptger4 Ptges Pgf Ptpn1 Rab20 Rasgef1a Rel Rela
Relb Rgl1 Rhbdf2 Rhoq Rhou Zfp36 Rrad S1pr3 Saa3 Samd4b Samsn1 Sbno2 Sdc4 Serpina3g Serpina3h Serpina3i Serpine1 Sertad2 Siah2 Skil Slc11a2 Slc16a10 Slc20a1 Slc31a1 Slc39a14
Slc41a1 Slc7a6 Slc7a7 Socs1 Socs3 Sod2 Sowahc Sphk1 St3gal1 Stat3 Stip1 Stk40 Stx11 Susd6 Tatdn2 Tbc1d2b Tfrc Tifa Tiparp Tle3 Tlnrd1 Tlr2 Tnf Tnfaip2 Tnfaip3
Tnfsf14 Tnfsf4 Tnfsf9 Tnip1 Tnip2 Traf3 Traf4 Trex1 Ube2f Ube2l6 Uck2 Ugcg Urb1 Usp36 Usp53 Vcam1 Vmp1 Zbtb35 Zbtb46 Zc3h12a Zc3h12d Zfp281 Zfp516 Zfp568 Zmynd19

Down-regulated or lower (250):
Fbxo32, Snx24, Atp13a2, Klhl36, Zfp943, Nlrp10, Gpsm2, Gm6264, Septin10, Tmem126b, Gm12892, Dhcr7, Bcat2, Slc67a2, Gm2666, Hs1bp3, Gm5431, Dna2, AI837181, Rapgef5, Podxl2, Zfp273, Proser2, Rnasel, Scrn3,
Elac1, Tmem86a, Rnf135, Tmem170b, Gtf3a, Etv1, Il16, Sp140l1, Def8, Vamp1, Nudt16, Daglb, Zfp524, Mtus1, Zfp963, Gm2539, Cilk1, Ctdspl, Arl11, Tesmin, Cbx8, Bloc1s3, 2010315B03Rik, Nkiras2, Nr2c2,
Nuak2, Nlrx1, Gorasp1, Bmf, Wfs1, Rab11fip5, Tspan32, Dusp6, Rab3a, Fam43a, Adrb2, Adap2, Gm12258, Shld1, 9930111J21Rik1, Abtb1, Nrde2, Casp2, Gm16372, Cirsr, Nudt18, Lratd2, Herc4, Cd300lb, Nphp3,
A930033H14Rik, Gm31520, Arhgap29, Nlrp1b, Fkbp1b, Lpin1, Cdca7l, Kank3, Baiap2, Gask1b, Kctd12b, Ipmk, Nagk, Net1, Engase, Mtrf1, AC132444.1, Lrp4, Ing4, Mfap3, Hhex, Ada, Ltc4s, Lrrc66, Pot1a,
Sptbn4, Gata6, Casp3, Lpar5, AC133103.1, Tbcel, Slc8b1, Krt80, Fbxo31, Zfp36l2, Sap30, Adipor2, Myo1f, Ap5s1, Tchh, Zfp810, Tep1, Cd200r4, Tsc22d3, Kbtbd7, G430095P16Rik, Stx3, Ethe1, Lpar6, Ankmy2,
Ipcef1, 5031439G07Rik, Gm10384, Rhobtb1, Sgk1, Paox, Rusc2, Galnt9, Zfp763, Sik1, Dhrs3, Nudt7, Gm11699, Tctn1, Zfyve21, Abcd2, Rgs18, Mmp28, Tmem140, Cebpg, Cracr2b, Hbp1, H2bc21, Zfp1006, Hps3,
Dok2, Lrig3, Txnip, CAAA01180111.1, Nradd, Fgd4, Slc60a2b, Gm2427, Tlr8, Arrdc3, Zfp30, Per1, Ighv1-19, AC168977.1, Cd84, Mgat4b, Pomk, Tifab, Pold1, Dclre1a, Phaf1, Zfp141, 2610008E11Rik, Mblac1, Washc1,
Srpx2, Haghl, Cln8, Hes6, Zfp820, Gm29284, Tpcn2, Csprs, Arl4c, Cysltr2, Fut4, Gm9920, Pomgnt2, Rab7b, Tmem141, Zfp386, Dcaf4, Stard5, Cdc40, Gpc2, Taf8, Sgpp1, Tcta, Zfp40, Fut7,
Oxld1, Zfp677, Bbs10, Ccdc166, Srpx, Gm7592, Cyren, Trim47, Ccdc92b, Lrrc34, Coasy, Paqr7, Scarf2, Zfp157, Iigp1c, Pigh, A130010J15Rik, Etaa1, Tns4, Dusp22, Cnst, Mrm2, Zfp108, Atmin, NAT6,
Dnah2, Sesn1, Irs3, Smim20, Crot, Rassf3, Evi2a, Tnfrsf26, Tyw2, Marchf1, Msrb2, Cmas, Tent5a, AC133103.2, Rgs2, Mlxipl, Zkscan4, Atg14, Zfp608, Ccnd1, Fbxl4, Rcan3, BC106179, Selenbp1, Depdc7
